Organism: Homo sapiens
Source: Harmonizome dataset Tahoe Therapeutics Tahoe 100M Perturbation Atlas
Set type: drug perturbation
Association: gene-drug perturbation associations by differential expression of gene following drug perturbation
Measurement: gene expression by RNA-seq

Increased expression (100):
IGFBP3, SMURF1, ARPC1A, ITGA2, DHRS9, MAP4K4, EXT1, FMNL2, SACK1A, MBOAT2, CLMP, ABTB3, GBE1, PLEK2, UPP1, LAMB3, ZSWIM6, BMP6, HSP90AA1, RABGEF1, DOCK5, TMCC3, FTL, CEACAM1, ANTXR2,
PPARD, CDCP1, ZCCHC7, BNIP3L, TPM4, AK1, APLP2, MCL1, MSN, ZFAND3, MXD1, PMM2, CALM2, TRRAP, GULP1, ASAP2, BCAR3, SNX9, TTC3, RUNX1, TXNRD1, MYO9B, NUFIP2, EFNA5, EVI5,
THSD4, PTPN12, NXN, KLK10, SEC24A, BMAL2, KDM7A, ATP13A3, MMP1, PIP4K2A, PARD3, B2M, ATP2B1, MARK3, ERGIC1, MACO1, ABHD3, PELI1, UBE2H, STC1, SMNDC1, EIF5B, BTBD9, SEPTIN10, P4HA1,
KDM2A, TOR1AIP2, VPS53, PIAS1, CBFA2T2, DDX46, MMAB, ELL2, TANC2, VTI1A, CNST, MACF1, TGFA, SETX, APBB2, PDLIM5, JARID2, USP34, HSPH1, OXSR1, FBXW7, UBAP2, PARD6B, FBXO11, TMEM165

Decreased expression (100):
TMSB10 PSD3 BAIAP2L1 MUC17 VCAN LMO7 PTMA YWHAZ S100A10 CD55 EZR POTEF SLC20A1 PTPRR VIM MYOF GAPDH ANXA2 ITGA6 EMP1 SQSTM1 GPRC5A ARL6IP1 SPTBN1 ASPH
ACTG1 HMGA1 KRT8 AHNAK LOC112694756 ITGB4 FNDC3B DSG2 LAMA4 ERO1A ITPRID2 SLC38A2 FTH1 PLEC S100A4 CDH17 KLF6 COL17A1 SKAP2 PERP KRT18 HNRNPA2B1 EPS8 CD2AP SLC35F3
LDHA KRT19 CEACAM6 RAD21 SDC4 WASF2 ANLN FAT1 PPARG TPT1 OSBPL3 LY6E RBM39 AKAP12 PRELID2 B4GALT5 SLC5A3 CAMK2D FGD4 MAML2 SMAD3 NPSR1 TOP1 TSC22D2 FAM107B
ARHGAP29 SERPINE2 MYO6 ANXA11 EPCAM RAB1A NAMPT TNFRSF10B TUFT1 PDE4D SULF2 DST AHNAK2 SERPINB1 PPP2R2A F3 GLS2 PLEKHA1 HSPA5 UACA KCMF1 LGALS3 REL COTL1 ZNF292

Set: Lenalidomide (hemihydrate)_AsPC-1
Lenalidomide (hemihydrate) perturbation in AsPC-1 cell line (Tahoe Therapeutics)
